UBE2W
Homo sapiens, CM4AI KOLF21J CRISPRi Gene Perturbation Atlas, Harmonizome

Up-regulated genes (240):
ACKR1, ACOT12, ACVR2A, ACVRL1, ADAM21, ADAT3, ADGB, ALDH3B1, ANKRD2, ANKRD62, AP3M2, APOL1, APOOL, ARHGEF38, ARL4D, ARRDC5, ASCL5, ATP1A4, B3GNT4, BCL2, BEAN1, BHLHE40, BPIFC, C11orf91, C17orf114,
C1QTNF12, C2, C5AR1, CACNG4, CAPN9, CARD6, CC2D1A, CCDC13, CCDC196, CCDC197, CCDC90B, CCDC92, CCDC9B, CCR1, CD14, CD1D, CD248, CDC50B, CDH17, CDHR1, CEACAM20, CERS3, CES4A, CFAP206, CFAP70,
CFAP99, CFP, CHRFAM7A, CLDN14, CLEC3A, CLEC4A, CLSTN3, CMPK2, CPLANE2, CRB1, CRYGS, CTXND1, CXCR2, DDX47, DEFB131B, DENND2A, DHRS2, DHX32, DNAJB13, DNAJC16, DRICH1, DUSP13B, EBI3, ECSCR, EFCAB12,
EFCAB9, EIF2S1, ELF4, ERBB4, ERVV-2, ETV7, F5, FAM240C, FAT2, FGF16, FGF7, FJX1, FOXD1, FZD1, GALNTL6, GARIN6, GDF15, GDF7, GDNF, GFY, GGT5, GJA5, HBB, HCK, HLA-DQB2,
HLX, HMX2, HNRNPA2B1, HPCA, HRH4, ICAM1, IP6K3, IPCEF1, ITGAM, ITGB6, ITK, KCNG2, KCNK4, KCTD4, KIN, KNSTRN, KPNA7, LCN12, LGALS14, LIPG, LIPK, LITAFD, LMO1, LRRC3, LTF,
LY6K, MAFA, MAP1LC3C, MED29, METTL2B, MOB3C, MOCS3, MORN5, MOS, MPIG6B, MUTYH, MYL10, MYO16, MYO7A, NADK2, NECAB2, NLRC4, NME3, NME5, NMRK1, NPAP1, NR1D1, NTN5, NWD2, NXPH3,
OASL, OC90, OR1L6, OR2AG2, OR52N5, OR56A1, P2RY13, PCARE, PCDHA1, PDZD9, PDZRN4, PIGZ, PIWIL2, PKD2L1, PKDREJ, PLAC8L1, PLEKHG7, PNLDC1, POP1, POTEJ, PPIH, PPM1D, PROB1, PROC, PRR22,
PRRT4, PTPRR, RCSD1, RETN, RGPD1, RGPD4, RIIAD1, RNF112, RNF207, RNF222, ROBO4, RPAP1, SAPCD1, SCN3B, SCRT2, SDR42E2, SEC31B, SELL, SERPINB3, SERPINB8, SIGLEC15, SLC16A1, SLC16A8, SLC26A8, SLC30A9,
SLC31A2, SLC38A6, SLC4A3, SLC7A8, SMPX, SMYD1, SNTB2, SOS2, SOST, SPMIP1, SYCP1, SYT15, TERF2IP, TEX12, TFAP2E, TFEB, TGM5, THSD8, THYN1, TLR5, TMEM184A, TMEM217, TMEM40, TMEM45B, TMPRSS4,
TNFRSF18, TNFRSF6B, TRAM1L1, TRAPPC14, TTC16, TTR, UBAP1, VGF, VSIG10L2, WFIKKN2, XRCC5, YY2, ZAR1, ZNF441, ZNF593OS
